# Vecuronium Bromide-0.05 mg/kg in Saline-Rat-Liver-5d

Organism: Rattus norvegicus
Source: Enrichr library DrugMatrix
Set type: genes differentially expressed in rat or human cells and tissues after a compound
Resource: https://ntp.niehs.nih.gov/drugmatrix/

Up-regulated or higher (297):
Adh1c, Lman1, Acsl4, Vps29, C2, Pdia4, Tnfrsf9, Cotl1, Gda, Akr1d1, Hacd2, Akt1, Mif, Skap2, Tardbp, Acss2, Myadm, Eif2s1, Ran, Ca3, Pgk1, Acaca, RT1-Da, Hsd17b6, Derl1,
Cyp2c6, Hrg, Tnf, Glod5, Mrpl17, Gsta3, Cycs, S100a16, Rtcb, Serpina10, Auh, Arl8b, Rpl10a, Bckdhb, Spcs3, LOC100910973, Suclg1, Pdia3, Mtch2, Nlgn2, RT1-DMb, Psme1, Mtarc1, Calm2, RGD1563521,
C13h1orf115, Rps6, Wdr83os, Rpl6, Tbca, Dstn, Rraga, Cnn3, Hmgcr, Prdx4, Ndel1, Cdc42, Hnrnpm, Slc2a5, Apoa2, Tceal8, Tfrc, Timm23, C1qb, Psmb10, Hspe1, Abcb11, Eef1b2, LOC690768, Rnpep,
Copz1, Nsdhl, Gars1, Chka, Rps15, Ugdh, Samm50, Hck, Orm1, Hspa8, Epb41l5, Ddx1, Micos10, Manba, RGD1309362, Stat3, Tm9sf2, Ccdc47, Lage3, Slc40a1, Copa, Sub1, LOC366772, Dusp7, Tsen34,
Psma4, Atp5mc1, Sptbn1, Srsf5, Esd, Sod1, Smad5, Txn1, Ak2, Acsl5, Nsun2, Gamt, Atp6v0b, Rpl23, Slc2a2, Sdcbp, C1qa, Thada, Gclc, Bri3, Alad, P4hb, Unc50, Mrps30, Ywhah,
Psma5, Echdc1, Lypla2, Rack1, Prodh2, Tyrobp, Tmem176a, Stap2, Plin3, Sod2, Mrps9, Apoo, Yars1, Bkgd, Ccl22, Apoc1, Cd74, Haao, Yipf5, Stat1, Ndufa5, Gpnmb, Rdh11, Ddc, Hnrnpk,
Ola1, Gbe1, Tmed2, Mal2, Ammecr1l, Atp5f1c, Pcbp1, Cxcl9, Cp, Akr1a1, Ttc13, Mgat4b, Mdh1, Dlat, Sdhb, Havcr1, Uqcrc2, Upb1, Pyroxd2, Ppa1, Uba2, Eif5, Man1a1, Ufsp2, Ubl3,
Afg3l2, Pgam1, Popdc2, Arf4, Ly86, Aldh3a2, Serp1, Trappc13, Cyp2c11, Plac8, Cyp51, Psme2, Col4a1, Slc25a3, Urah, Ssr3, Pfkfb1, Trappc1, RGD1565157, Atp5mc2, Sumo3, Cltc, Mgst1, Pklr, Rps20,
Fads2, Creld2, Smap2, Gck, Plbd1, Epcam, Fasn, Lgals3, Rnf5, Ece1, Uso1, Pdk1, Cdh1, C4bpb, Pemt, Tst, Xpo1, Acly, Cyp2c22, Ldha, Enc1, C1qbp, Ssr2, Acta2, Hprt1,
Sult1e1, Puf60, G6pd, Dgat2, Scd2, Pnp, Proc, Psmb3, Rpl10, Phb2, Gstt3, Cfl1, Hnrnpf, Atp5f1a, Mpnd, Khk, Stx18, Atad3a, Vdac2, Gsta2, Banf1, Ebpl, Tubb5, Hadh, Cpt1a,
Tubb4b, Dnpep, Tmem97, Cyp7a1, Sec23b, Hp, Cox5a, Elovl6, Ndufv2, Tmed10, A2m, Pmvk, Hmga2, Secisbp2l, Tagln2, Nherf1, Atp5mc3, Tmem254, Vdac3, Avpr1a, Fads1, Snx3, Hmgn1, Aif1, RGD1561181,
Ldhal1, Minpp1, Lcn2, Acy1, Ccl6, C9, Pmm2, Srm, Serpind1, Ebp, Lurap1l, Chchd3, Hspa5, C1qc, Mrps35, Fbxo7, Tcp1, Pacc1, Smim14, Me1, Atp5po, Psmb9

Down-regulated or lower (303):
Pon1 Exosc4 Cyp3a23-3a1 SULT1C1 Crot Lamtor2 Klf15 Hsd3b7 Wbp1l Txndc15 Napa Slco2b1 Nit1 Dmgdh Dram2 Plbd2 Agt Cpq Myh9 Otc Pkdcc Sult1a1 Gnmt Ahcy Ip6k1
Papolb Ppp1r3c Glul Nipsnap1 Slc22a7 Sar1b Gk Azgp1 Hibadh HSD3B Clp1 Hsd17b10 Dhrs3 Plekhb1 Nme3 Dcaf4 G0s2 Sec11a Clec4f Cbs Abcc6 LOC120101643 Mterf4 Sdf2l1 Aadac
Atp5mf Fmo1 Htra1 Dio1 Tsc22d1 Nrbp2 Stard10 Tmt1a Macrod1 Osgin1 Tmem205 Akr1c14 Stmp1 Plg Apoa5 Ndufb8 Scp2 Naxd Babam2 Rida Fos Fbp1 Slc25a30 Furin Rnls
Cyp1a2 Os9 Gadd45a Mpc1 Psmc5 Hoga1 Tacr1 Srsf11 Ddx6 Cdh17 Decr1 Guk1 Pbld1 Rnase4 Mtarc2 Id2 Pxmp2 Gdf15 Dhtkd1 Psma6 Isca2 Fcgrt Helz2 Selenof Pgrmc1
Serpina3c Bola1 Pop5 Cd302 Lamp2 Slc22a1 Ssna1 Stmn1 UGT1A6 Cfi Cxxc5 Gstm1 Prph Acox2 Sparc Retsat Nit2 Pccb Pfdn5 Ftcd Lipc Cth Acaa1b Herpud1 Cyp4f6
Apoa1 Rps19 Insig2 Slc38a4 Sc5d Ctdsp1 Cldn3 Selenbp1 Acad8 Mxd4 Slc19a2 Pex13 Bsg Kynu Lcat Rab29 Mrps5 Cyp3a18 Cpb2 Pttg1ip Lgals8 Dhrs1 Sqor Fabp1 Agpat2
Pon2 Tmem256 Kdelr1 Canx Amfr Ca5a Rps17 Fabp7 Stt3b Ninj1 Emc3 Hectd1 Yipf1 Papss2 Slc66a2 Asgr1 Rarres2 Btg2 Rps3a Col18a1 Acadm Sds Sert1 Inhbe Ilk
RGD1565889 Prelid1 C5h1orf50 Kctd6 Cd63 Ugt2b15 Slc6a13 Maob Serpina11 Zfyve21 Tmem223 Amacr Zfp36l1 Acadl Fbxo9 Ces1c Fgb Serping1 Ivd Sdc2 Mrpl27 Ier2 Dcxr Selenop Slc25a25
Acat1 Hsbp1 Ndufb5 Dlc1 Vtn Churc1 Tmbim6 Acaa2 As3mt Tat Csad Ppdpf Cxcl12 Echs1 Spp2 Pigr Rab17 Nt5e Eci3 Ei24 Fth1 Nfe2l2 Dpys Arf5 Clu
Smpd1 Oaf Adtrp Pck1 Cdc50a Glyatl2 Akap4 Nubp1 F5 Grhpr Junb Rad23b Sult2a1 Wfdc2 Btf3 Zfp36 Map2k5 Acadvl Ugp2 Mrpl14 Ypel3 Apcs Gclm Rnd2 Hao2
Baat LOC302085 Serpina3m Rpsa Slc27a2 Tram1 Ndfip1 Rdh16 Adi1 Adra2b Rpl32 Klkb1 Slc46a1 Rcl1 Srrm2 Stac3 Apoe Atp5pb Acads Cox7b Gc Asgr2 Mrpl15 Ak3 Vmp1
Chpt1 Lrp1 Ltap1 Ces1e Cmbl Rab5if Abhd2 Sdf4 Cdo1 Tmem150a Slc22a18 Dpyd Prkd3 Fah Cpn1 Ang Fmo5 Nptxr Fetub Gdi2 Gls2 Gjb1 Scarb1 Hexa Arl1
Nr0b2 Cops9 Abhd14b
